# Etoposide-125 uM in DMSO-Rat-Primary rat hepatocytes-1d

Organism: Rattus norvegicus
Source: Enrichr library DrugMatrix
Set type: genes differentially expressed in rat or human cells and tissues after a compound
Resource: https://ntp.niehs.nih.gov/drugmatrix/

Up-regulated or higher (267):
Acad8, Acadvl, Adamtsl4, Adi1, Auh, Akr1c14, Alb, Aldh3a2, Anxa5, Aox1, Ap2m1, Arl2bp, As3mt, Atosb, Atp5mc2, Atp5mc3, Atp6ap2, Atp6v0b, Atp6v1f, Azi2, Baat, Bax, Bnip3l, Bsg, Btbd10,
Btg2, C10h17orf58, C18h18orf32, C1h19orf12, C1s, C2, C3, Ca2, Camk2n1, Capg, Carhsp1, Ccng1, Cd14, Cdc50a, Cdh17, Cdkn1a, Cebpd, Cfi, Cfl1, Cib1, Cib2, Cisd1, Clp1, Clta, Clu,
Cnot10, Cnp, Coa5, Comt, Cp, Cpb2, Cpd, Cstb, Cxcl1, Cxcl10, Cxcl11, Cyb561, Cyb5a, Cycs, Cyp2c22, Cyp2c6, Cyp2e1, Cyp3a18, Cyp3a23-3a1, Dalrd3, Dennd5a, Depp1, Dgat2, Dhrs1, Diaph1,
Dnpep, Dot1l, Dync1i2, Ei24, Eif5, Eif5b-ps1, Emc3, Enc1, Ephx1, Eps8l2, Ethe1, Ets2, Fads3, Fem1b, Fetub, Fgfr2, Gabarap, Gadd45a, Gbp2, Gdf15, Glmp, Glul, Gpnmb, Gpx2, Gsta2,
Gstm1, H1f0, Hadhb, Havcr1, Hectd1, Helz2, Hexa, HIST1H4B, Hmg20b, Hmgn1, Hnrnpm, Hp, Hrg, HSD3B, Hspa5, Hspb8, Ifit3, Immt, Ip6k1, Irf1, Irf7, Isca2, Isg20l1, Isyna1, Itgae,
Jkamp, Pnp, Lamp1, Lamp2, Lcat, Ldha, Ldhal1, Lgals3, Lig4, LOC100910973, Lypla2, Macir, Mal2, Manf, Map2k5, Marchf6, Mat2b, Mbd3, Mrfap1, Mrpl53, Mrps18b, Mrps7, Mst1, Mterf4, Mtmr11,
Ncl-ps1, Ndufa5, Ndufs7, Nek7, Nfe2l2, Nhej1, Nherf1, Nit1, Nme3, Npc2, Nqo1, Nr1h3, Oas1k, Olig1, Os9, Osbpl9, Osgin1, P4hb, Pacc1, Pcbp1, Pck1, Pdia3, Pex39, Phlda3, Pias3,
Plaat3, Plbd2, Plin3, Plk2, Pnpla2, Pnrc1, Pole4, Pon1, Pon2, Popdc2, Ppm1a, Ppp2ca, Prr13, Psma1, Psma2, Psmb9, Psmc5, Psme1, Psme2, Pts, Rab24, Rbm10, RGD1561181, RGD1564906, Rmi1,
Rnasek, Rnf10, Rnf114, Rnf5, Rpl23, Rps11, Rraga, Rsad2, Samd9, Sar1b, Sdf4, Sec11c, Serpina3c, Serping1, Shfl, Skap2, Slc19a2, Slc22a18, Slc38a2, Sltm, Smim14, Smpd1, Sncg, Sod2, Son,
Srsf11, Srxn1, Stat2, Stmp1, Sumo3, Swi5, Sypl1, Tacr1, Tagln2, Tcp1, Tgif1, Tgoln2, Tln1, Tm9sf1, Tmed9, Tmem128, Tmem134, Tmem205, Tnfrsf12a, Tprg1l, Tpt1, Trappc13, Trir, Ttc19, Ube2b,
Uqcrh, Usp18, Vdac3, Vps25, Vps51, Vps9d1, Vtn, Wbp2, Wfdc2, Wsb2, Xylb, Ypel3, Ywhah, Zfp219, Zfp598, Zfp688, Zwint

Down-regulated or lower (333):
Abcb6, Acadl, Acsl4, Acta1, Acta2, Acy1, Adm, Adora3, Adtrp, Afg3l2, Ahcy, Aifm1, Akr1a1, Alcam, Alg5, Anp32a, Apcs, Apoa1, Apoc1, Apoe, Araf, Arap1, ARD1, Arl6ip5, Armc10,
Atp5f1c, Atp5mc1, Atp5po, Avpr1a, Babam2, Bag1, Bag2, Bag3, Banf1, Bckdhb, Bri3, Bud31, C13h1orf115, C1qbp, Ca3, Canx, Ccdc51, Ccl2, Ccn2, Cd1d1, Cd74, Cdh1, Cdv3l1, Chchd3, Chst10,
Cldn3, Clns1a, Cnih4, Cnn2, Cnn3, Col18a1, Col4a1, Commd8, Comtd1, Cope, Copz1, Creg1, Ctsz, Cyp26b1, Cyp51, Dars1, Dcakd, Dnajc15, Dnase2b, Dsp, Dstn, Dusp22, Ebpl, Echdc2, Eef1b2,
Egln1, Eif2d, Eif3h, Eif4e, Eif4ebp1, Emc10, Ergic1, Erlin1, Esam, Esd, Exosc5, Fabp7, Fads1, Fam98a, Fat1, Fbl, Fcf1, Fcgrt, Fhl2, Fkbp11, Fkbp1a, Flna, Fndc3b, Fth1, G0s2,
Gamt, Gar1, Gbe1, Gc, Gclm, Gfer, Glyatl2, Gpat4, Grn, Gspt1, Gsta3, Gstp1, Gstt3, Haao, Hddc2, Hikeshi, Hmga2, Hmox1, Hnrnpf, Hprt1, Hsd17b2, Hsd17b6, Hspa8, Hspe1, Iars1,
Ibsp, Iftap, Inhbe, Itpa, Jun, Kcna2, Kdelr1, Khk, Kmt5a, Kpna3, Lage3, Lcn2, Lhpp, Lsr, Lyplal1, Macrod1, Map2k1, Med1, Mesd, Mgat3, Mgat4b, Mgmt, Mgst1, Mif, Minpp1,
Mkln1, Mogs, Mrpl16, Mrpl17, Mrpl28, Mrpl32, Mrpl41, Mrpl42, Mrpl9, Mrps16, Mrps35, Mrto4, Msmo1, Myh9, Nae1, Ndufb5, Nedd4, Nedd8, Net1, Nifk, Nipsnap1, Nlgn2, Nme2, Npm1, Nptxr,
Nrep, Nsdhl, Nsun2, Ntmt1, Nupr1, Odc1, Ola1, Pah, Paics, Palm2akap2, Parl, Pawr, Pdia5, Pdk1, Pdlim1, Pdlim5, Pecr, Pfdn1, Pgam1, Pgap6, Pgrmc1, Phb2, Pigr, Pkp2, Plpbp,
Plpp2, Polr2f, Ppa1, Ppfibp1, Ppie, Ppp2cb, Prdx1, Prdx2, Prodh2, Prps1, Psat1, Psma4, Psmb7, Psmd2, Ptcd3, Ptgr1, Pttg1ip, Pum3, Rab17, Rack1, Ran, Rangrf, Rarres2, Rbbp7, Rbis,
Rbp1, Rbpms2, Rdh11, Reep6, Reln, Rexo2, RGD1563521, RGD1565157, Rhoa, Rhoc, Rnase4, Rpf2, Rpl10a, Rpl29, Rpl32, Rpl6, Rps10, Rps15, Rps17, Rps5, Rps6, Rps8, Rras2, Rrp7a, Rsl1d1,
RT1-Da, S100a16, Samm50, Sarnp, Sars1, Scarb1, Selenbp1, Selenof, Selenoh, Selenop, Selenow, Septin9, Serp1, Serpina3n, Sert1, Sh3bgr, Shmt2, Sigmar1, Slc25a3, Slc2a1, Slc2a2, Slc31a2, Slc38a3, Slc3a2, Slc40a1,
Slc48a1, Slc4a4, Smad5, Sms, Snw1, Snx3, Sorbs2, Sox4, Sparc, Spcs3, Spp2, Srm, St3gal6, Stap2, Stat3, Stmn1, Suclg1, Sult1a1, Tagln, Tbca, Tceal9, Tes, Timcc, Timm13, Timm23,
Timm8a1, Tm4sf4, Tmed10, Tmed2, Tmed7, Tmem147, Tmem14c, Tmem222, Tmem256, Tmem50a, Tpm4, Trak2, Trim27, Tuba1b, Tubb4b, Tubb5, Txn1, Ube2e2, Ubl3, Ugp2, UGT1A6, Urah, Usp3, Usp5, Vdac2,
Vmp1, Wdr1, Wdr12, Yars1, Ybx3, Ythdf3, Ywhag, Zfp36l1
